Organism: Homo sapiens
Source: Harmonizome dataset NIBR DRUG-seq U2OS MoA Box Gene Expression Profiles
Set type: drug perturbation
Association: gene-drug perturbation associations by differential expression of gene following drug perturbation
Measurement: gene expression by RNA-seq

Increased expression (9):
URGCP-MRPS24, ATOX1, LSM7, RPS5, RPS9, PHPT1, NDUFA11, RPL28, CNFN

Decreased expression (22):
- URB1 (URB1 ribosome biogenesis factor)
- TRUB2 (TruB pseudouridine synthase family member 2)
- MED10 (mediator complex subunit 10)
- CBFA2T2 (CBFA2/RUNX1 partner transcriptional co-repressor 2)
- PCBP1 (poly(rC) binding protein 1)
- IFFO2 (intermediate filament family orphan 2)
- E2F4 (E2F transcription factor 4)
- HPS6 (HPS6 biogenesis of lysosomal organelles complex 2 subunit 3)
- METAP1 (methionyl aminopeptidase 1)
- HNRNPAB (heterogeneous nuclear ribonucleoprotein A/B)
- EEF1A1 (eukaryotic translation elongation factor 1 alpha 1)
- YBX3 (Y-box binding protein 3)
- DNAJC7 (DnaJ heat shock protein family (Hsp40) member C7)
- GADD45A (growth arrest and DNA damage inducible alpha)
- AP1B1 (adaptor related protein complex 1 subunit beta 1)
- HSD11B1L (hydroxysteroid 11-beta dehydrogenase 1 like)
- CSNK2A2 (casein kinase 2 alpha 2)
- RACGAP1 (Rac GTPase activating protein 1)
- ATN1 (atrophin 1)
- FAM193B (family with sequence similarity 193 member B)
- HTATSF1 (HIV-1 Tat specific factor 1)
- DTNBP1 (dystrobrevin binding protein 1)

Gene list: BF-94-NX85_0.1uM
Dose=0.1uM, Ipatasertib, AKT inhibitor targeting AKT1, AKT2, AKT3 (Novartis, 24788740)
Link: https://pubchem.ncbi.nlm.nih.gov/compound/24788740
